Organism: Homo sapiens
Source: Harmonizome dataset LINCS L1000 CMAP Signatures of Differentially Expressed Genes for Small Molecules
Set type: small molecule perturbation
Association: gene-small molecule associations by differential expression of gene following small molecule perturbation
Measurement: gene expression by L1000 assay

Increased expression (88):
- 1060P11.3
- AARS1 (alanyl-tRNA synthetase 1)
- AKAP13 (A-kinase anchoring protein 13)
- AMOTL2 (angiomotin like 2)
- ANKRD10 (ankyrin repeat domain 10)
- ANXA1 (annexin A1)
- ANXA3 (annexin A3)
- AREG (amphiregulin)
- ARHGEF2 (Rho/Rac guanine nucleotide exchange factor 2)
- ASNS (asparagine synthetase (glutamine-hydrolyzing))
- ATF3 (activating transcription factor 3)
- ATF4 (activating transcription factor 4)
- ATP2A2 (ATPase sarcoplasmic/endoplasmic reticulum Ca2+ transporting 2)
- C6orf62 (chromosome 6 open reading frame 62)
- CD55 (CD55 molecule (Cromer blood group))
- CDKN1A (cyclin dependent kinase inhibitor 1A)
- CEBPG (CCAAT enhancer binding protein gamma)
- CFD (complement factor D)
- CHI3L1 (chitinase 3 like 1)
- CHIC2 (cysteine rich hydrophobic domain 2)
- CRYAB (crystallin alpha B)
- CTSS (cathepsin S)
- CX3CL1 (C-X3-C motif chemokine ligand 1)
- CYP4B1 (cytochrome P450 family 4 subfamily B member 1)
- DDIT4 (DNA damage inducible transcript 4)
- DHRS2 (dehydrogenase/reductase 2)
- DNAJB9 (DnaJ heat shock protein family (Hsp40) member B9)
- EFEMP1 (EGF-like fibulin extracellular matrix protein 1)
- EGFR (epidermal growth factor receptor)
- GDF15 (growth differentiation factor 15)
- HBB (hemoglobin subunit beta)
- HMOX1 (heme oxygenase 1)
- HSD17B11 (hydroxysteroid 17-beta dehydrogenase 11)
- IFRD1 (interferon related developmental regulator 1)
- IGF1R (insulin like growth factor 1 receptor)
- IGF2BP3 (insulin like growth factor 2 mRNA binding protein 3)
- IGFBP2 (insulin like growth factor binding protein 2)
- IL17RB (interleukin 17 receptor B)
- IL32 (interleukin 32)
- IL7R (interleukin 7 receptor)
- JCHAIN (joining chain of multimeric IgA and IgM)
- KLF5 (KLF transcription factor 5)
- KRT15 (keratin 15)
- KRT18 (keratin 18)
- KRT23 (keratin 23)
- LYZ (lysozyme)
- MAGEA3 (MAGE family member A3)
- MBNL2 (muscleblind like splicing regulator 2)
- MGP (matrix Gla protein)
- MT1E (metallothionein 1E)
- MT1F (metallothionein 1F)
- MT1G (metallothionein 1G)
- MT1H (metallothionein 1H)
- MT1HL1 (metallothionein 1H like 1)
- MT1X (metallothionein 1X)
- MT2A (metallothionein 2A)
- MTUS1 (microtubule associated scaffold protein 1)
- NCK2 (NCK adaptor protein 2)
- NFIL3 (nuclear factor, interleukin 3 regulated)
- NIBAN1 (niban apoptosis regulator 1)
- OLFM4 (olfactomedin 4)
- PCK2 (phosphoenolpyruvate carboxykinase 2, mitochondrial)
- PEG10 (paternally expressed 10)
- PHGDH (phosphoglycerate dehydrogenase)
- PHLDA1 (pleckstrin homology like domain family A member 1)
- PKN2 (protein kinase N2)
- PLPBP (pyridoxal phosphate binding protein)
- PMAIP1 (phorbol-12-myristate-13-acetate-induced protein 1)
- PTGS2 (prostaglandin-endoperoxide synthase 2)
- QKI (QKI, KH domain containing RNA binding)
- RB1CC1 (RB1 inducible coiled-coil 1)
- RCAN1 (regulator of calcineurin 1)
- RELB (RELB proto-oncogene, NF-kB subunit)
- SERPINA1 (serpin family A member 1)
- SLC38A1 (solute carrier family 38 member 1)
- SLC7A1 (solute carrier family 7 member 1)
- STC2 (stanniocalcin 2)
- TFPI (tissue factor pathway inhibitor)
- TGIF1 (TGFB induced factor homeobox 1)
- TNNT1 (troponin T1, slow skeletal type)
- TPR (translocated promoter region, nuclear basket protein)
- TRIB3 (tribbles pseudokinase 3)
- TRIM29 (tripartite motif containing 29)
- TTN (titin)
- TXNRD1 (thioredoxin reductase 1)
- XBP1 (X-box binding protein 1)
- XIST (X inactive specific transcript)
- ZYX (zyxin)

Decreased expression (41):
- ABCG2 (ATP binding cassette subfamily G member 2 (JR blood group))
- ADAM28 (ADAM metallopeptidase domain 28)
- AKR7A2 (aldo-keto reductase family 7 member A2)
- ANK3 (ankyrin 3)
- ATP8A1 (ATPase phospholipid transporting 8A1)
- BAD (BCL2 associated agonist of cell death)
- CD200 (CD200 molecule)
- CDH11 (cadherin 11)
- CLEC11A (C-type lectin domain containing 11A)
- CLIC4 (CLIC family member 4)
- COL4A2 (collagen type IV alpha 2 chain)
- CXCL14 (C-X-C motif chemokine ligand 14)
- DDX3Y (DEAD-box helicase 3 Y-linked)
- DEGS1 (delta 4-desaturase, sphingolipid 1)
- DNAJC12 (DnaJ heat shock protein family (Hsp40) member C12)
- EBP (EBP cholestenol delta-isomerase)
- ENPP2 (ectonucleotide pyrophosphatase/phosphodiesterase 2)
- EPB41L4B (erythrocyte membrane protein band 4.1 like 4B)
- EXT1 (exostosin glycosyltransferase 1)
- FLRT2 (fibronectin leucine rich transmembrane protein 2)
- GSTA4 (glutathione S-transferase alpha 4)
- HSPA8 (heat shock protein family A (Hsp70) member 8)
- ID3 (inhibitor of DNA binding 3)
- IFIT1 (interferon induced protein with tetratricopeptide repeats 1)
- LOC100505650
- MAF (MAF bZIP transcription factor)
- MAP1B (microtubule associated protein 1B)
- MAP7 (microtubule associated protein 7)
- MCOLN1 (mucolipin TRP cation channel 1)
- ME2 (malic enzyme 2)
- MLPH (melanophilin)
- NRP1 (neuropilin 1)
- PDHX (pyruvate dehydrogenase complex component X)
- RAMP1 (receptor activity modifying protein 1)
- S100A7 (S100 calcium binding protein A7)
- SERPINE2 (serpin family E member 2)
- SLC3A1 (solute carrier family 3 member 1)
- SNRNP25 (small nuclear ribonucleoprotein U11/U12 subunit 25)
- SPP1 (secreted phosphoprotein 1)
- TGFBI (transforming growth factor beta induced)
- VCAM1 (vascular cell adhesion molecule 1)

Gene set: BRD-K28296557_Akt inhibitor IV_EFO27_6.0_h_10.0_um
